Organism: Homo sapiens
Source: Enrichr library LINCS L1000 Chem Pert
Set type: genes differentially expressed after treatment with a drug or compound
Resource: https://clue.io/

Up-regulated or higher (55):
ATP6V1E1 LRTM1 ENPP1 DYNC2LI1 ECHDC1 FAM153A ZNF821 ACO2 PUM2 CEP76 CDHR1 CYP2E1 TRIM13 MARCKS AKT1 GAPDH CDH3 ZNF83 PCMT1 FAM149B1 HLA-DRA NTRK2 COL8A2 INPP4A ZNF365
ACTG1 ASRGL1 CD55 BID RBM8A ART3 COL4A3 ATG3 TMEM230 ACTL7A NALF1 DDX31 CDKN2D SNCA CDK18 ADCY2 C2CD5 RBM6 CREB1 ARID1A KPNB1 ADH5 MPZL1 ATP11A GRID2
PTPRA GSTM1 CDC14B MFNG IL6ST

Down-regulated or lower (57):
ERLIN1, NPEPL1, NOTCH1, PPP1R14B, MMP1, APOOL, REEP4, CDKN1A, CBFA2T2, VCAN, RTN3, GATA3, IGFBP3, LIG3, CENPC, PROM1, CNOT6, CRIPT, ZNF586, PCLAF, ANGPT2, CNOT8, KLHL22, NAXD, EAF2,
QTGAL, RPA1, HFE, LOC100499177, CALM1, CCL5, CCR9, IGHM, NRF1, GJB3, ADGRE5, MELK, EHMT1, PKLR, SLC25A13, FAM131B, HSPH1, OTOF, CNPY2, DKFZP547G183, SPTLC2, DSN1, RREB1, EML3, TMEM156,
BCR, C6orf62, COG7, FGA, CASP6, AOAH, IFI44L

Gene list: CPC006 U937 6H-at-mlpcn csc-006-10.0
